Gene set: CTCF DEPLETION MOUSE GSE11664 CREEDSID GENE 124
Species: Mus musculus
Database: Enrichr library TF Perturbations Followed by Expression
Study: GSE11664
Set type: genes differentially expressed after knockdown, knockout, mutation or overexpression of the named gene
Resource: http://www.ncbi.nlm.nih.gov/geo/

Up-regulated or higher (260):
Aadac, Aarsd1, Abl2, Acat1, Adam17, AHSA2P, Akap12, Amd1, Ampd3, Anp32b, Arid1a, Arl6ip1, Atp1b3, Atp5mc3, Atp6v0e, Aven, Avpi1, Birc3, Bmp6, Bod1, Borcs5, Brf2, Bud31, Camsap3, Carm1,
Cbx2, Ccna2, Ccndbp1, Ccno, Cct5, Cdca5, Cdk20, Cdr2, Cenpv, Cep78, Cgas, Chd7, Chtop, Cisd1, Cited2, Ckb, Cmas, Cnpy2, Cnpy4, Cops4, Cops8, Cpa1, Cpap, Dazap2, Ddb2,
Dkc1, Dnaja1, Dnajb1, Dtd1, Dusp1, Dusp14, Dvl1, Dynll1, Echdc1, Eef1a1, Efhd1, Egln1, Eif2b1, Eif2b4, Eif3c, Eif4e3, Eif4h, Elovl1, Emilin2, Etfb, Evi5, Exd1, Fa2h, Fam98a, Fat1,
Fbp1, Fbxl6, Fbxo15, Fbxo34, Fbxo5, Fbxo7, Fcgbp, Fdx1, Fen1, Flot1, Flot2, Fnta, Foxo1, Frmpd1, Gapdh, Gcat, Gdf9, Gemin7, Gga3, Gipc2, Gkap1, Gldc, Gmpr, Gpn2, Gpr180,
Gps1, Gpx6, Grn, Gspt2, Haus3, Hgs, Hirip3, Hmgb3, Hmgn3, Hspa1a, Hspa1b, Hspb1, Hspd1, Hsph1, Iars1, Ice1, Igf2bp2, Ighg1, Insm1, Irf1, Isca1, Kif17, Larp4b, Lbr, Lbx1,
Ldhb, Lmo1, Lrrc47, Lrrc8a, Lrwd1, Map2k1, Map3k6, Mesp2, Mfsd2a, Mn1, Mrpl16, Mrpl39, Mrpl9, Mrps16, Mrps18b, Mrps7, Naa30, Nabp2, Ndufv1, Nfil3, Ngef, Nobox, Noc4l, Nptx2, Nrbf2,
Nsmce2, Nudt1, Nuf2, Nup107, Nxt1, Oprd1, Orai1, Os9, Pabpn1, Pabpn1l, Patl2, Patz1, Pcbd2, Pcna, Pdcd6, Pdcl3, Pdhx, Pdpn, Pdzrn3, Pex7, Phactr3, Pigo, Pik3r4, Pla1a, Plekha8,
Plk1, Plrg1, Polr1h, Polrmt, Pop7, Ppm1b, Ppp1r3d, Prc1, Prdm4, Prkab1, Prpsap1, Psma2, Psma7, Psmb5, Psmc3ip, Psmc4, Psmc5, Psmd12, Psmd14, Ptges3, Ptgr1, Pygl, Ran, Rbm38, Rdh10,
Reep5, Rfx5, Rgs10, Rgs17, Rheb, Rnf185, Rnf8, Rpia, Rpl18a, Rpl4, Rpl7, Rps27l, Rras2, Rsl1d1, Sap30, Sap30l, Serpinc1, Shroom4, Sil1, Sirt7, Slc3a2, Slco4a1, Spag1, Spats2, Spry1,
Srm, Ssna1, Sumo2, Taf1a, Tafa2, Tfe3, Thap7, Timm10, Tiparp, Tlr1, Tmem42, Tpi1, Trim32, Tsc22d1, Ttc34, U2af1, Ube2a, Ube2e3, Uchl1, Uimc1, Uqcc5, Use1, Usp30, Usp42, Usp46,
Vbp1, Wdr5, Wdr82, Wrnip1, Yeats4, Ythdf2, Ywhah, Zfp41, Zfp57, ZNF483

Down-regulated or lower (237):
Upf3a, Hnrnpa3, Ccdc3, Syce2, Csnk2a2, Nfyc, Stk10, Rpl34, Fam199x, Dhx57, Vdac2, Kdm1a, Prmt2, Eif3f, Fnbp1l, Papolg, Creld2, Amfr, Vamp8, Tmem14c, Urod, Pqbp1, Dcaf13, Tmem182, Spin1,
Ltbp2, Rpl26, Rpl36, MARC2, Rpl36a, Smim8, Tmbim6, Cndp1, Wnk1, Idh1, Iqgap2, Cks2, Tmem50a, Cdo1, Dock5, Serpine2, Atp6v0d1, Ints9, Pnma5, Higd2a, Cd164l2, Ngdn, Fam220a, Rasa2, Klhl13,
Taf13, H1f8, Abcb4, Sart3, Pgk1, Scap, Grm4, Rpl38, Smc4, Ccdc62, Hsd3b7, Api5, Slc25a5, Clk1, Dnajc7, Tpt1, Eif1, Pnp, Trim28, Pde6d, Fgd6, Gtf2ird1, Cyb5a, Mrpl23, Rpl19,
Hmgcs1, Zcchc10, Med20, Ift46, Arl2, Bmpr1b, Gsdmc, Twf2, Cpeb1, Ccdc47, Zp1, Flnb, Tmem60, Prr13, C1qbp, Map1lc3a, Myo18a, Srebf1, Slc20a1, Copz1, Shisa5, Ppa2, Lrrc59, Arl3, Nop10,
Slc9a1, Ndufv3, Vkorc1, Haus8, Ndufab1, Rps28, Rrm2, Gstm5, Ndufb10, ADSS, Apoo, Ncapg, Snrpd1, Bnip3, Haus1, Rps2, Klf17, Upp1, Tcl1, Rgn, Pxn, Nap1l4, Rps20, Dbndd1, Ndufaf4,
Higd1c, Tmem109, Gsta4, Rps17, Tm7sf3, Gyg1, Cmklr2, Nsmce4a, Gnai1, Rab3gap1, Ybx2, Mbd3l2, Ndufaf3, Plac8, Asf1b, Rfpl4, Rars1, Saraf, Txnip, Cenps, Iglc2, Idua, Dad1, Kdelr1, Psenen,
Litaf, Strn, Psmd6, Ctcf, Bysl, Polr2d, Siah2, Mrps2, G3bp2, Mrps33, Rpl28, Rab32, Pdlim2, Tmem126a, Orc5, Agr3, Rpl39l, Fhod3, Scpep1, Lrrc36, Polr2k, Gstp1, Sf3a3, N4bp2, Smagp,
Lsm14b, Cox6a1, Ezh2, Map3k5, Mus81, Rnf145, Casp8ap2, Skp1, H2bc4, Mei4, Romo1, Asf1a, Ctsh, Ibtk, Sptan1, Eif5a, Det1, Gramd1c, C1qtnf12, Tex26, Rbpms2, Papss1, Shcbp1, Myom2, Umodl1,
Ndufb7, Polr2l, Pacsin1, Tmem41b, Rasl11b, Ddit4, Tex15, Ruvbl2, Pigc, Cnih1, Rps4x, Mrpl48, Bpgm, Rpl10a, Xtbd1, Ptpre, Zzz3, Rnf214, Izumo1r, Qdpr, Gins4, Ect2, Bptf, Lypd3, Plpp5,
Rps15, Ndufb3, Pdcd4, Glis3, Mrpl22, Calr, Oaz1, Rpn1, Dhx30, Ap1m1, Npc2, Cnst
